Organism: Homo sapiens
Source: Enrichr library LINCS L1000 Chem Pert
Set type: genes differentially expressed after treatment with a drug or compound
Resource: https://clue.io/

Up-regulated or higher (106):
ABCC3, ABCC6, ACO2, ACTL6B, ADIPOR2, ADORA3, ADRA1A, AGO1, ASXL2, ATF7IP, BAHCC1, BAZ2A, BTBD3, C1RL, CA4, CALU, CAPN10, CCDC81, CCKBR, CCNA1, CCNA2, CCND2, CCT8L2, CCZ1, CD3E,
CFB, CHRNG, CLEC4A, CNPY2, COIL, COLGALT2, COX5A, COX7A2, CTSL, CUL9, CXCR4, CYB561, CYP2B6, DAPK3, DECR2, DENR, DSP, DTNA, DUSP7, EGFR, EI24, EIF1AX, ELAVL1, ELK1, ELK4,
ERG28, ETV2, EXT2, FEM1B, FZD9, GDI2, GDPD5, GPER1, GRIN1, GTF2H3, HAVCR1, HERC5, HIP1R, HK1, HS2ST1, HTR3A, IGF2BP2, IL16, IMPDH1, INPP5D, JAG1, KCNQ1, KIF2A, KLHL20, KRT84,
LOC440434, LOC440792, MTA2, MTCL1, NAV2, NISCH, NPAS2, NR1H2, OGT, OR2W1, OXSM, P2RY14, P2RY2, PAGR1, PDE4DIP, PHKA1, PIH1D1, PKP3, PLEKHH3, PPFIBP2, PPIA, PTPRF, RBM6, STK39, TCTA,
TCTN3, TRIM13, VAPB, VCAM1, WIPI1, ZWILCH

Down-regulated or lower (128):
- ABHD2 (abhydrolase domain containing 2, acylglycerol lipase)
- AGFG2 (ArfGAP with FG repeats 2)
- AKR1B1 (aldo-keto reductase family 1 member B)
- AKR1C1 (aldo-keto reductase family 1 member C1)
- ALDOB (aldolase, fructose-bisphosphate B)
- ANKRD36BP2 (ankyrin repeat domain 36B pseudogene 2)
- ANO10 (anoctamin 10)
- APBA1 (amyloid beta precursor protein binding family A member 1)
- APEH (acylaminoacyl-peptide hydrolase)
- APOE (apolipoprotein E)
- AQP9 (aquaporin 9)
- ARIH1 (ariadne RBR E3 ubiquitin protein ligase 1)
- ASAP3 (ArfGAP with SH3 domain, ankyrin repeat and PH domain 3)
- ASIC2 (acid sensing ion channel subunit 2)
- ASMTL (acetylserotonin O-methyltransferase like)
- ATG4B (autophagy related 4B cysteine peptidase)
- ATXN2L (ataxin 2 like)
- BMP10 (bone morphogenetic protein 10)
- BSPRY (B-box and SPRY domain containing)
- C1orf35 (chromosome 1 open reading frame 35)
- CAPN10 (calpain 10)
- CD79B (CD79b molecule)
- CDC40 (cell division cycle 40)
- CDC73 (cell division cycle 73)
- CDK10 (cyclin dependent kinase 10)
- CDK13 (cyclin dependent kinase 13)
- CDK7 (cyclin dependent kinase 7)
- CELA2B (chymotrypsin like elastase 2B)
- CEP57 (centrosomal protein 57)
- CEP97 (centrosomal protein 97)
- CFLAR (CASP8 and FADD like apoptosis regulator)
- CHAF1B (chromatin assembly factor 1 subunit B)
- CHI3L1 (chitinase 3 like 1)
- CIB2 (calcium and integrin binding family member 2)
- CLDN7 (claudin 7)
- CMPK1 (cytidine/uridine monophosphate kinase 1)
- CNOT4 (CCR4-NOT transcription complex subunit 4)
- CNOT8 (CCR4-NOT transcription complex subunit 8)
- COBLL1 (cordon-bleu WH2 repeat protein like 1)
- COCH (cochlin)
- COG7 (component of oligomeric golgi complex 7)
- CREBZF (CREB/ATF bZIP transcription factor)
- CRELD1 (CRELD disulfide isomerase 1)
- CSNK1A1 (casein kinase 1 alpha 1)
- CSPP1 (centrosome and spindle pole associated protein 1)
- CSRP2 (cysteine and glycine rich protein 2)
- CTNND1 (catenin delta 1)
- CYP3A43 (cytochrome P450 family 3 subfamily A member 43)
- DAP (death associated protein)
- DENND6B (DENN domain containing 6B)
- DGKG (diacylglycerol kinase gamma)
- DICER1 (dicer 1, ribonuclease III)
- DMWD (DM1 locus, WD repeat containing)
- DNPH1 (2'-deoxynucleoside 5'-phosphate N-hydrolase 1)
- DPP6 (dipeptidyl peptidase like 6)
- DPY19L2P2 (DPY19L2 pseudogene 2)
- DRC4 (dynein regulatory complex subunit 4)
- DTNA (dystrobrevin alpha)
- ECEL1 (endothelin converting enzyme like 1)
- EED (embryonic ectoderm development)
- EHMT1 (euchromatic histone lysine methyltransferase 1)
- EML3 (EMAP like 3)
- EPAS1 (endothelial PAS domain protein 1)
- EPOR (erythropoietin receptor)
- FBLN5 (fibulin 5)
- FMO2 (flavin containing dimethylaniline monoxygenase 2)
- FNBP1 (formin binding protein 1)
- FOXA2 (forkhead box A2)
- FOXO1 (forkhead box O1)
- FUBP3 (far upstream element binding protein 3)
- FUS (FUS DNA/RNA binding protein)
- GAR1 (GAR1 ribonucleoprotein)
- GATA3 (GATA binding protein 3)
- GBP1 (guanylate binding protein 1)
- GH1 (growth hormone 1)
- GM2A (ganglioside GM2 activator)
- GRM2 (glutamate metabotropic receptor 2)
- GYG2 (glycogenin 2)
- GYS1 (glycogen synthase 1)
- HADHB (hydroxyacyl-CoA dehydrogenase trifunctional multienzyme complex subunit beta)
- HIC2 (HIC ZBTB transcriptional repressor 2)
- HMBS (hydroxymethylbilane synthase)
- HSP90B1 (heat shock protein 90 beta family member 1)
- HSPH1 (heat shock protein family H (Hsp110) member 1)
- IFI44L (interferon induced protein 44 like)
- IGF2R (insulin like growth factor 2 receptor)
- IGHM (immunoglobulin heavy constant mu)
- INF2 (inverted formin 2)
- KCNJ12 (potassium inwardly rectifying channel subfamily J member 12)
- KNOP1 (lysine rich nucleolar protein 1)
- KRIT1 (KRIT1 ankyrin repeat containing)
- LILRB3 (leukocyte immunoglobulin like receptor B3)
- LPGAT1 (lysophosphatidylglycerol acyltransferase 1)
- MAN2B1 (mannosidase alpha class 2B member 1)
- MAPKAPK2 (MAPK activated protein kinase 2)
- MELK (maternal embryonic leucine zipper kinase)
- MICALL1 (MICAL like 1)
- MOG (myelin oligodendrocyte glycoprotein)
- NFE2L2 (NFE2 like bZIP transcription factor 2)
- NOTCH1 (notch receptor 1)
- NQO2 (N-ribosyldihydronicotinamide:quinone dehydrogenase 2)
- NREP (neuronal regeneration related protein)
- NRG1 (neuregulin 1)
- NUP160 (nucleoporin 160)
- NUS1P3 (NUS1 pseudogene 3)
- P2RY13 (purinergic receptor P2Y13)
- PANX1 (pannexin 1)
- PAX8 (paired box 8)
- PDHX (pyruvate dehydrogenase complex component X)
- PTK2B (protein tyrosine kinase 2 beta)
- RB1 (RB transcriptional corepressor 1)
- RECK (reversion inducing cysteine rich protein with kazal motifs)
- SINHCAF (SIN3-HDAC complex associated factor)
- SMG7-AS1 (SMG7 antisense RNA 1)
- ST18 (ST18 C2H2C-type zinc finger transcription factor)
- ST8SIA3 (ST8 alpha-N-acetyl-neuraminide alpha-2,8-sialyltransferase 3)
- TASP1 (taspase 1)
- TNIP1 (TNFAIP3 interacting protein 1)
- TOR1A (torsin family 1 member A)
- TSPAN4 (tetraspanin 4)
- TXNL4B (thioredoxin like 4B)
- URI1 (URI1 prefoldin like chaperone)
- VAT1 (vesicle amine transport 1)
- XBP1 (X-box binding protein 1)
- ZNF586 (zinc finger protein 586)
- ZNF821 (zinc finger protein 821)
- ZNF83 (zinc finger protein 83)
- ZNF862 (zinc finger protein 862)

Set: CPC006 U937 6H-pp-110-22.2
